Organism: Homo sapiens
Source: Harmonizome dataset DeepCoverMOA Drug Mechanisms of Action
Set type: drug perturbation
Association: gene-small molecule associations by differential expression of gene following small molecule perturbation
Measurement: protein expression by mass spectrometry

High expression (100):
- SAXO6 (stabilizer of axonemal microtubules 6)
- TTLL4 (tubulin tyrosine ligase like 4)
- POLR1D (RNA polymerase I and III subunit D)
- SLC6A17 (solute carrier family 6 member 17)
- ARMC7 (armadillo repeat containing 7)
- RPL36AL (ribosomal protein L36a like)
- SP100 (SP100 nuclear body protein)
- BID (BH3 interacting domain death agonist)
- COMMD8 (COMM domain containing 8)
- FAU (FAU ubiquitin like and ribosomal protein S30 fusion)
- EEF1A1P5 (eukaryotic translation elongation factor 1 alpha 1 pseudogene 5)
- NBPF20 (NBPF member 20)
- RPL3L (ribosomal protein L3 like)
- DES (desmin)
- CD320 (CD320 molecule)
- PCBP3 (poly(rC) binding protein 3)
- CNTNAP4 (contactin associated protein family member 4)
- AZGP1 (alpha-2-glycoprotein 1, zinc-binding)
- EIF5A (eukaryotic translation initiation factor 5A)
- PRR14L (proline rich 14 like)
- RPS25 (ribosomal protein S25)
- GID8 (GID complex subunit 8 homolog)
- TMSB10 (thymosin beta 10)
- GABRQ (gamma-aminobutyric acid type A receptor subunit theta)
- GAPDH (glyceraldehyde-3-phosphate dehydrogenase)
- RPL17 (ribosomal protein L17)
- H1-2 (H1.2 linker histone, cluster member)
- BORCS5 (BLOC-1 related complex subunit 5)
- IER2 (immediate early response 2)
- RPL7A (ribosomal protein L7a)
- PRR3 (proline rich 3)
- RAB28 (RAB28, member RAS oncogene family)
- GREB1L (GREB1 like retinoic acid receptor coactivator)
- LLPH (LLP homolog, long-term synaptic facilitation factor)
- PEX5 (peroxisomal biogenesis factor 5)
- RPS20 (ribosomal protein S20)
- IPMK (inositol polyphosphate multikinase)
- RPS14 (ribosomal protein S14)
- MT1X (metallothionein 1X)
- RPL6 (ribosomal protein L6)
- ARID5B (AT-rich interaction domain 5B)
- HSPD1 (heat shock protein family D (Hsp60) member 1)
- MYH6 (myosin heavy chain 6)
- JAGN1 (jagunal vesicle mediated transporter 1)
- RPL36A (ribosomal protein L36a)
- MED31 (mediator complex subunit 31)
- RPL13 (ribosomal protein L13)
- H2BC18 (H2B clustered histone 18)
- RPS7 (ribosomal protein S7)
- TTC3 (tetratricopeptide repeat domain 3)
- HMGA1 (high mobility group AT-hook 1)
- H1-3 (H1.3 linker histone, cluster member)
- RPL23A (ribosomal protein L23a)
- FBXO5 (F-box protein 5)
- RPL10 (ribosomal protein L10)
- RPS16 (ribosomal protein S16)
- FAM193A (family with sequence similarity 193 member A)
- MT1E (metallothionein 1E)
- PFN1 (profilin 1)
- KSR2 (kinase suppressor of ras 2)
- CCDC170 (coiled-coil domain containing 170)
- MED7 (mediator complex subunit 7)
- RPS27A (ribosomal protein S27a)
- HSPA9 (heat shock protein family A (Hsp70) member 9)
- RPS10 (ribosomal protein S10)
- TUBB3 (tubulin beta 3 class III)
- MPC2 (mitochondrial pyruvate carrier 2)
- ZNF721 (zinc finger protein 721)
- TMEM179B (transmembrane protein 179B)
- NPM1 (nucleophosmin 1)
- ZNF805 (zinc finger protein 805)
- LRRC58 (leucine rich repeat containing 58)
- PKM (pyruvate kinase M1/2)
- HERPUD1 (homocysteine inducible ER protein with ubiquitin like domain 1)
- RPL29 (ribosomal protein L29)
- H1-5 (H1.5 linker histone, cluster member)
- KLF10 (KLF transcription factor 10)
- EIF4A1 (eukaryotic translation initiation factor 4A1)
- HPCAL4 (hippocalcin like 4)
- RPS26 (ribosomal protein S26)
- H2BC20P (H2B clustered histone 20, pseudogene)
- HNRNPA3 (heterogeneous nuclear ribonucleoprotein A3)
- TFAP2A (transcription factor AP-2 alpha)
- RPL14 (ribosomal protein L14)
- CLIC1 (CLIC family member 1)
- RPL26 (ribosomal protein L26)
- SYTL3 (synaptotagmin like 3)
- ODC1 (ornithine decarboxylase 1)
- CENPH (centromere protein H)
- DYNLL1 (dynein light chain LC8-type 1)
- PDAP1 (PDGFA associated protein 1)
- JMJD4 (jumonji domain containing 4)
- HMGB1 (high mobility group box 1)
- COPS4 (COP9 signalosome subunit 4)
- MCOLN1 (mucolipin TRP cation channel 1)
- NAA50 (N-alpha-acetyltransferase 50, NatE catalytic subunit)
- KMT2B (lysine methyltransferase 2B)
- CCDC15 (coiled-coil domain containing 15)
- CAMK1 (calcium/calmodulin dependent protein kinase I)
- ATP23 (ATP23 metallopeptidase and ATP synthase assembly factor homolog)

Low expression (100):
CCDC32, TWSG1, BOK, ENO1, IMMP2L, DOP1A, TAF1D, PSMC1, GM2A, ABTB3, DNM1, SLC26A2, C1QTNF3, NF1, RPL34, MED8, ARSG, HBA1, MRPL57, RGN, ADPRHL1, MIEF2, CCDC158, SYPL1, COL11A1,
MRPL51, SLC6A9, KCNAB2, WIPI1, TANK, CCDC91, GLRX, MYH16, SLC12A4, RWDD2B, TIMM8B, TP53, FBXO17, IAH1, LRRK1, ZNF428, GDF15, ZNF823, NDFIP2, P4HA1, EIF2B4, ELL3, MPDU1, DNAH6, CCDC57,
PPP1R2B, SYCP1, ZNF771, ARHGEF19, PEX7, SLC6A8, PCMTD1, TMUB1, CEMIP, ELF4, NR4A2, RAPGEF5, COA6, GGACT, PHLPP2, PRPF40B, TICRR, HSP90AB4P, LRRC57, TNNC2, FURIN, B2M, EIF5A2, FHIT, FAM124A,
FLNB, SFXN5, LGALSL, ZNF236, TIMM8A, DNAL4, TPM4, TMEM231, SLC16A6, TMOD2, BTBD7, PLK2, SLC25A40, NMU, FRMD6, ZNF362, GPR107, LTAP1, RNASET2, PLCB4, STYK1, MISP3, BCL6, COL14A1, IKBKG

Set: Buspirone
An azaspiro compound that is 8-azaspiro[4.5]decane-7,9-dione substituted at the nitrogen atom by a 4-(piperazin-1-yl)butyl group which in turn is substituted by a pyrimidin-2-yl group at the nitrogen atom. (Chemical Entities of Biological Interest Ontology, CHEBI_3223)
Link: https://pubchem.ncbi.nlm.nih.gov/compound/2477
